Gene set: Paclitaxel_NCI-H2122
Species: Homo sapiens
Database: Harmonizome dataset Tahoe Therapeutics Tahoe 100M Perturbation Atlas
Description: Paclitaxel perturbation in NCI-H2122 cell line (Tahoe Therapeutics)
Set type: drug perturbation
Association: gene-drug perturbation associations by differential expression of gene following drug perturbation
Measurement: gene expression by RNA-seq

Increased expression (100):
HMGA2, MT2A, NALF1, TRIO, COL6A3, PTMA, PLOD2, PRKCA, VIM, PTK2, MMP1, APP, KMT2C, FTL, OGT, BRIP1, MARCHF6, ARHGAP12, GOLGA4, EXT1, TENT5A, MYOF, SERPINE1, KMT2A, AMPD3,
HSP90AA1, PPP1R12A, ROBO2, MBNL2, UQCRB, GRIK5, IGF2BP2, TPI1, RPS3, AFAP1, NRIP1, AEBP2, TAF15, CTNNB1, SERINC1, SEPTIN7, LAMA4, TXNRD1, MAP3K2, BNIP3, SDC4, SCAPER, B2M, CD44, FNDC3B,
MYH9, CDKAL1, TMCC1, ITPR2, CUL4A, TNKS, MPP2, RPL34, OXR1, FAM13A, CCSER1, MAP4, HIPK3, RNF216, MYO10, RPL17-C18orf32, ENO1, PTPN14, EPS15, NDRG1, ISG15, RPS21, CNNM2, NUP98, ATP13A3,
NIPSNAP2, ITGA6, ADM, MARK3, SMYD3, LTBP1, PACSIN2, DTNA, VEGFA, WNK1, ROBO1, GLS2, KMT2E, UBE2O, SUPT3H, ASAP1, RRBP1, CLASP1, MDM2, CALU, HELZ, AP3B1, PLEKHA5, NME7, SLC38A2

Decreased expression (100):
ATP2C2 SEMA3C CD55 ANXA2 LMO7 ERO1A ATOSA MUC16 SAMD4A LAMB3 AKAP13 KRT17 BZW1 ITGA2 BACE2 PITPNC1 CEMIP NR3C1 GPRC5A EZR KYNU TJP1 HSP90B1 SLMAP ERRFI1
PDLIM5 MCL1 TBC1D8 RAB11FIP1 IGF2 PARD3 IFIH1 ARHGEF4 PPP3CA PRKCSH CMIP TAX1BP1 MACC1 ABHD17C GPCPD1 ACTG1 ASH1L SMURF1 JUP UBE2R2 TXNIP LGALS3 KLF5 PARD6B F3
SLC7A2 SLC38A1 TM4SF1 CEACAM6 MYO1E BTG1 GRB10 PAFAH1B1 KLHL24 FLNB CPEB4 MRPS6 NCOR2 CDH13 SF3B1 FTH1 SRGAP1 MCU ITGB4 TAOK3 QKI BMAL2 LPP PABPC1 ARRDC3
CEACAM5 MBD5 S100A11 SNX9 GTF2IRD1 CDK13 HERC4 PDE4D SOX4 POTEF EIF1 PPFIBP1 N4BP2L2 ABCG1 DUSP4 WDFY3 FBXL17 RALGAPA2 ST3GAL1 MMAB FOXO1 MAP7 PRDM1 CDYL PPP2R2C
